# NR2C2 KO MOUSE GSE3065 CREEDSID GENE 2722

Organism: Mus musculus
Source: Enrichr library TF Perturbations Followed by Expression
Set type: genes differentially expressed after knockdown, knockout, mutation or overexpression of the named gene
Resource: http://www.ncbi.nlm.nih.gov/geo/

Up-regulated or higher (282):
Egr2, Dusp1, Stk17b, U2af2, Ptk2b, Sla, Eif3f, Dnaja1, Gramd2b, Plac8, Mafk, Rnf213, Ap3s1, Atp6v1f, Dhx15, Rnf145, Btg1, Sf1, Psma4, Ighm, Gripap1, Rps27, Zhx2, Cblb, Cyfip2,
Tor1aip1, Arpc5, Tuba4a, Snn, Ccnl1, H3f3a, Mrpl39, Dtx3l, Trim56, Daxx, Ddx39b, Ctse, Pik3ap1, Sun2, Slc38a1, Cacybp, Rap1b, Oaz1, Rps28, Pfn1, Hilpda, Ddx3x, Tor3a, Spp1, Trim25,
Gtf2a2, Pou2af1, Pde2a, Rnf44, Zbtb11, Ccr7, Hspe1, Pabpn1, Tgif1, Plgrkt, Dazap2, Snx5, H3f3b, Cd79a, Rpl7, Dusp5, Rpl22, Sat1, Rnf114, Cxcl10, Nr4a2, Cerk, Parp9, Tmsb4x, Dnajc7,
Ets1, Gstt2, Fam3c, Vbp1, Bcl2l11, Tmem131, Usp18, Dmxl1, Bud31, Hnrnpa3, Rpl27, Ifit1, Tma7, Gfi1, Tuba1b, Rgs1, Smg7, Ppp1cc, Parp14, Isg15, Rpl35a, Ifi211, Ptger4, Rpl5, Ubc,
Pdcd5, Ifrd1, Adgre5, Hspd1, Srsf4, Lsm4, H2az1, Eif1, Pdcl3, Prkcd, Adar, Zup1, Ifi35, Nt5c3, Ptma, Lpxn, Shisa5, Ndufa13, Gem, Xist, Gas5, Tuba1a, Snx2, Wdr26, Cntd1,
Lamtor1, Ago2, Xaf1, Fcmr, Fth1, Septin7, Lgals8, Ifih1, Baz1a, Ehd4, B2m, Pik3ip1, Cnot6l, Pcbp2, Nsmaf, Rps24, Bud23, Osbpl8, Stat1, Ppia, Sft2d1, Plk2, Psma3, Sars1, Ndufa2,
Psap, Rigi, Slc44a2, Chchd2, Crem, Mx1, Rab5a, Rpl39, Ifi209, Ezr, Zfp36, Rps7, GVINP1, Cytip, Tamalin, Rbm45, Setdb2, Ccr6, Fabp5, Trrap, NR1I4, Kras, Iglc2, Ap1s3, Tceal9,
Gmfg, Samd9l, Rel, Ssr3, Zbp1, Rps20, Fcf1, Actb, Cd53, Atp6v0c, Ly86, Atp5mk, Rgs2, Vps37b, Tcf12, Hsph1, Rsrp1, Ranbp2, Snhg8, Zbtb18, Mcl1, Rps11, Atp6ap2, Calm2, Hnrnpa1,
Ifit3, Selenok, Egr3, Tmsb10, Cmpk2, Mrpl30, Tpst2, Tapbp, Cnot8, Anp32b, Fyn, Rpl19, Dek, Atp5mc3, Ephx1, Rplp1, Jchain, Vmp1, Rtp4, Gigyf1, Oasl2, Irf7, Helz2, Tpst1, Ifitm3,
Nr4a3, Fau, Rpl37a, Nme1, Cd69, Irf9, Cd274, Bach2, Isg20, Arpc3, Lgals9, Limd2, Hspa8, Fen1, Rps23, Hspa1a, Pcbp1, Sorl1, Lamtor3, Clk1, Rere, Hspa5, Cxcr4, Btg2, Pml,
Set, Arhgap45, Cep43, Cbfb, Tspan14, Hspa1b, Fosl2, Cd74, Rpl36al, Myb, Abracl, Snrpg, Il2rg, Tpd52, Actg1, Irgm1, Hnrnph2, Ahsp, Cltc, Laptm5, SAA3P, Egr1, Sub1, Ifit2, Spib,
Cdk11b, Irf1, Ddx17, Eef1e1, Rsad2, Junb, Odc1

Down-regulated or lower (207):
Fcgr2b, Rps13, Prdx1, Sqle, Rpl28, Rpl26, Ppib, Rpl18, Rpl13a, Smap2, Ptprc, Pigq, Tcp1, Dennd5a, Rps3, Pus7, Rabggtb, Cd55, Rpl8, Marcksl1, Api5, Kdm2b, Eef1g, Ncf2, Rpl23,
Clic4, Eif3k, Fli1, Prpf8, Rps5, Nrros, Rpl6, Snrpa, Npm1, Ddx3y, Rpl36, Cfl1, Blnk, Imp3, Idi1, Eif3d, Rpl10a, Eef2, G3bp1, Rps2, Slc25a3, Gapdh, Srgn, Dars1, Ly9,
Ppp4c, Iqgap1, Emp3, Tyrobp, Sh3bgrl3, Add3, Rps17, Ptpn6, Sumo2, Tnfrsf13c, Vasp, Gnl3, Snrpb, H2ax, Csk, Filip1l, Hnrnpa0, Eef1a1, Cyc1, Cd79b, Rps4x, Gpx1, Rcc1, Ctsh, Nfkbia,
Rps9, Ctsz, Yars1, Cxcr5, Icam1, Plcl2, Uba52, Asns, Casp4, Hexb, Cul1, Lars1, Rpl27a, Cd81, Cd9, Pgam1, Rpl36a, Rps12, Ptpn22, Ndufs8, M6pr, Rpl10, Rilpl2, Bank1, Rnf167,
Coro1a, Apoe, Prdx3, Arhgdib, Plcg2, Ldha, Cd83, Nme2, Myo1g, Phgdh, Nop10, Vim, Gm2a, Fcrla, Lilrb4a, Psmb5, Prkcsh, Rps27a, Osbp, Rras2, Srsf5, Tpt1, Sh3bp5, Nhp2, Tomm5,
Napsa, Rps10, Cox7a2, Gdi2, Grap, Mrto4, Pde3b, Eif4a2, Cybb, Il21r, Cpsf1, Rpsa, Rbm7, Lsp1, Dennd4b, Mob1a, Fam107b, Rps14, Eif5a, Rpa1, Ncf1, Sar1b, Eif3i, Swap70, Nfkbid,
Rplp0, Eef1b2, Tnfaip3, Ero1a, Fbl, Rpl24, Rps15, Hsp90ab1, Ppdpf, Cox4i1, Ctss, Uqcrc2, Cited2, Naca, Atp5f1a, Rpl9, S100a10, Zfp36l1, Polr2m, Rpl41, Rpl4, Pgls, Rpl15, Blk, Pabpc1,
Rack1, Cyba, Lcp1, Snx17, Ybx3, Mreg, Snx9, Pim1, Ifi30, Aamp, Cd44, Nfkb1, Gpr18, Eif4a1, Plek, Cr2, Pcna, Flna, Tmem87a, Mybbp1a, Dtx1, Txnip, Ms4a1, Hnrnpc, Arhgdia,
Cd19, Btla, Rps8, Nop56, Ccnd2, Ppp1ca, Hmgcs1

Study: GSE3065
